Set: Genes Down-Regulated Upon DOC Treatment In HdhQ111 Striatal Cells GSE98739
Species: Mus musculus
Database: Enrichr library HDSigDB Mouse 2021
Study: GSE98739
Set type: gene signatures collected for Huntington's disease research
Resource: https://www.hdinhd.org/

Genes (318):
Acat2, Adamts1, Adgre5, Adgrg6, Adgrl2, Adm, Aff3, Afg2a, Agtr2, Ahr, Alcam, Alg5, Amot, Angpt1, Angptl4, Anxa5, Aopep, Apex1, Apln, Apod, Aqp1, Arc, Arhgap18, Arhgap28, Arid5a,
Arrdc4, Aspn, Atf3, Atp1b1, Aurka, Axin2, B3gnt9, Bdnf, Bid, Bmyc, Btg1, Bud31, C1qtnf3, Cacnb2, Calr, Cav1, Cavin4, Ccar1, Ccl2, Ccl7, Ccn2, Ccn3, Ccnb1, Ccnd1, Cd34,
Cd44, Cd74, Cdc20, Cdc42ep3, Cdh11, Cdh17, Cdk7, Cebpd, Cemip, Cenpl, Cenpq, Chst7, Cldn19, Cmpk2, Cmtr2, Cnnm1, Col11a1, Col12a1, Col3a1, Col6a2, Col8a1, Colec12, Coq10b, Cp, Cryab,
Cxcl10, Cxcl12, Cxcl3, Cyp26b1, Dab2, Dap, Dbi, Dcn, Dhcr24, Dkc1, Dnaja1, Dnajb9, Dnajc25, Dpp7, Dpt, Dusp6, Ect2, Edil3, Efna5, Efnb2, Egr1, Egr2, Egr3, Elovl6, Emp1,
Enpep, Enpp2, Eny2, Eps8, Ereg, Etv4, Etv5, Fabp5, Fam180a, Fastkd5, Fbln5, Fbn2, Fdft1, Fdps, Fen1, Fgf18, Fgf7, Fhl2, Fjx1, Fkbp7, Flrt2, Fmod, Fos, Fosl1, Fst,
Fzd1, Galnt15, Gas2, Gask1b, Gbp2b, Gcnt4, Gem, Glt8d2, Gmppb, Gnl3, Golt1b, Gpc3, Gpc4, Gpc6, Gper1, Gpx1, Has2, Hbegf, Hes1, Hmcn1, Hmga2, Hmgb1, Hmgcr, Hmgcs1, Hnrnpdl,
Hopx, Hoxc13, Hs6st2, Hsd17b12, Hsd17b7, Hspa1b, Hsph1, Id2, Idh1, Idi1-ps1, Ier2, Ier3, Ifi44, Ifit1bl1, Ifit2, Ifit3, Ifrd1, Igfbp7, Il1rl1, Il1rn, Insig1, Irs1, Isg15, Ism1, Itga10,
Itgbl1, Junb, Kcnj2, Kdsr, Kif20a, Kif23, Kif2c, Klf10, Kpna2, Laptm4b, Lbh, Lipg, Lmcd1, Lpar4, Lss, Lurap1l, Marcks, Mertk, Mest, Mgp, Mme, Mphosph10, Mrgprf, Mrps6, Msmo1,
Mtap, Mvd, Mvk, Mx2, Nadk2, Ndnf, Neto2, Nfkbiz, Nip7, Nipal1, Nol8, Notum, Nrg1, Nrp2, Nsdhl, Ntn1, Nupr1, Ogn, Omd, Osr2, P3h2, Pamr1, Parp9, Pcdh18, Pcolce,
Pcolce2, Pde1a, Pde5a, Pdgfrl, Pdp1, Peg10, Piezo2, Pimreg, Plat, Plk1, Pno1, Pnpt1, Polr2l, Prg4, Prkg2, Prrx1, Prrx2, Prss35, Ptgs2, Ptn, Ptprd, Ptx3, Rab32, Rab5a, Ranbp3l,
Rbpj, Rdh10, Rdh11, Rftn2, Rnd3, Ropn1l, Rrs1, Rtp4, S100a10, S100a4, Samd9l, Sap18, Sat1, Sc5d, Scube3, Sdc2, Sdc4, Selenos, Sema3c, Sema3e, Sesn1, Sfrp2, Sgk1, Sh3kbp1, Shmt1,
Slc10a3, Slc1a2, Slc1a3, Slc20a1, Slc38a4, Slc5a3, Slco3a1, Slit2, Smoc2, Sod3, Sox9, Spon2, Spp1, Sprr1a, Spry1, Sqle, Srpx2, St3gal6, Steap1, Svep1, Sybu, Tceal8, Thbs1, Thbs3, Tlcd1,
Tlr2, Tm4sf1, Tm7sf2, Tmed5, Tmem97, Tnc, Tnfaip6, Tnfrsf12a, Tnfrsf19, Trib2, Tspan6, Tsr1, Txnip, Ufm1, Unc5c, Usp18, Vegfd, Vgll3
